Organism: Homo sapiens
Source: Harmonizome dataset Carcinogenome Chemical Perturbation Carcinogenicity Signatures
Set type: small molecule perturbation
Association: gene-small molecule perturbation associations by differential expression of gene following small molecule perturbation
Measurement: gene expression by L1000 assay

Increased expression (8):
CXCL2, FPGS, SPAG4, GTPBP8, CLNS1A, ATXN7, TSPAN6, GLCE

Decreased expression (5):
- ENOPH1 (enolase-phosphatase 1)
- CHMP4B (charged multivesicular body protein 4B)
- COPS4 (COP9 signalosome subunit 4)
- VIPAS39 (VPS33B interacting protein, apical-basolateral polarity regulator, spe-39 homolog)
- AATF (apoptosis antagonizing transcription factor)

Gene list: CRCGN015_HEPG2_48H:N17
1,2-epoxybutane 32.43 um perturbation at 48 h in HEPG2 (Carcinogenome)
